Enhancer-Dependence Increases Developmental Age GSE112717 1
Mus musculus, Enrichr library RNAseq Automatic GEO Signatures Mouse

Study: GSE112717
Set type: genes differentially expressed between conditions of a GEO RNA-seq study

Up-regulated or higher (250):
Acvr1b, Adcy1, Adh5, Adi1, Afdn, Agap1, Agpat3, Akr1b1, Ank3, Ankrd6, Ano1, Appl2, Aqp3, Arf3, Arhgef11, Arid3a, As3mt, Atad3a, Atic, Atn1, B3glct, B4galt4, B4galt5, BC048403, Bcat2,
Bcl9, Brwd1, C1qtnf4, Cacna2d3, Cand2, Ccdc102a, Ccdc141, Ccdc8, Ccdc85c, Chst10, Cited2, Col18a1, Crim1, Crls1, Csf2rb, Csf2rb2, Csnk1e, Cstb, Cul7, Denr, Dhx33, Dlg5, Dlgap4, Ehd1, Ehd3,
Ehmt2, Eml2, Epb41l1, Epb41l2, Epn2, Ergic1, Evl, Exoc6b, Faap100, Fads2, Fasn, Fastkd1, Fbxo6, Fhl1, Flot2, Flt3l, Flvcr1, Fn1, Foxh1, Foxp4, Fyttd1, G6pc3, Gaa, Galk1, Gcsh,
Gemin5, Git1, Glud1, Gnpnat1, Gpc4, Gpd1l, Grb10, Gsto1, Gstz1, Hadh, Hba-x, Hbb-bh1, Hbb-y, Heatr1, Hgsnat, Hic2, Hif1a, Homer2, Hsd17b12, Hsd3b6, Hspa12b, Il6st, Inf2, Ipo4, Itgb3,
Itpka, Kalrn, Kat2a, Katnb1, Kcnj5, Kif21b, Klc2, Klhdc8b, Ktn1, Lamc1, Lap3, Lasp1, Lgr4, Lig3, Lmx1a, Lrrc24, Lzts2, Maged1, Maged2, Magi1, Map4, Map4k4, Mapkapk2, Mark4, Mdk,
Mink1, Mrpl23, Mrps2, Mtx3, Mybbp1a, Ncoa3, Nectin2, Nek6, Nfu1, Nhp2, Nid1, Nle1, Nln, Myc, Nol6, Nomo1, Nrtn, Nsun2, Nudt4, Olfm1, Pafah1b3, Pals2, Pbx1, Pde10a, Pdk2,
Pdzk1ip1, Pfkfb1, Pfkfb4, Phc1, Phlda1, Pisd, Pja1, Plin3, Pls3, Plxnb2, Plxnd1, Podxl, Polr1b, Ppan, Ppp1r14b, Prdm11, Prdx1, Prdx6, Prkag2, Prkca, Prkd3, Prmt3, Prmt7, Pros1, Proser2,
Prrc1, Ptov1, Pus1, Pygb, Qdpr, Rala, Rap1gap, Rcn1, Reln, Repin1, Rhbdf1, Ripor3, Rnh1, Rragd, Rras2, Rrp9, Rusc1, S1pr1, Sec31a, Sh3pxd2a, Shmt1, Sinhcaf, Slc23a2, Slc25a15, Slc39a8,
Slc52a3, Smad6, Smo, Smyd5, Snrpn, Sort1, Sox12, Spin1, Spns2, Sptbn1, Srm, Stat5a, Suclg2, Tagln2, Tanc2, Tbc1d8, Tead3, Tesk1, Tgif2, Timcc, Timm8a1, Tjp1, Tmed8, Tmem109, Tmem120a,
Tpm4, Trip6, Ttc27, Ubash3b, Ube2e1, Ubl3, Ugp2, Unc13b, Usp11, Usp22, Vat1, Wars1, Wnk4, Zbtb10, Zbtb12, Zbtb7b, Zfp358, Zfp395, Zfp568, Zfp768, Zkscan17, Zmiz1, Znhit6, Znrf1, Zyx

Down-regulated or lower (250):
6030458C11Rik, 6030468B19Rik, AA986860, Abca3, Abca7, Abcb4, Abtb1, Acbd4, Ackr1, Acsl1, Adcy6, Adrb2, Aff1, Akap13, Ampd3, Ap2a1, Apol8, Arhgef40, Arl4a, Dok1, Atg4a, Atg4d, Atosb, Atp2b4, Atp7b,
B4galt1, Bcl11a, Bcl2l1, Bsdc1, Btg2, Btnl10, Camsap2, Carhsp1, Cast, Cd24a, Cd47, Cd82, Cdc25b, Cdc42ep4, Cdkn2d, Cdr2, Cecr2, Ces2g, Chac2, Chst11, Cldn13, Cmas, Cnst, Cracd, Ctsf,
Cyb5r3, Daam1, Dcaf12, Dcaf6, Dck, Dclk2, Dedd2, Dennd4a, Dhrs11, Dmtn, Dna2, Dnajb13, Dnajb2, Dnajb4, Dpy19l1, Dusp8, Dyrk3, E2f2, Eef2k, Ehbp1l1, Fam111a, Fam220a, Fam53b, Fam89b, Fbxl9,
Fbxo30, Fermt3, Fhdc1, Fn3k, Fn3krp, Fnip2, Fntb, Foxo3, Frmd4a, Fuca2, Fzr1, Gadd45a, Galnt1, Gba2, Gfap, Gid8, Gnal, Gpcpd1, Gpsm2, Grina, Gucd1, Hbb-bs, Ppox, Hs6st1, Ier3,
Irf9, Itga4, Kctd14, Kdm7a, Mpp1, Klhl12, Klhl23, Klhl25, Lgals1, Lmna, Lmo2, Lpin2, Macir, Mafk, Man1a, Map2k3, Marchf8, Mfsd12, Mgll, Mid1ip1, Mier3, Miga1, Mkrn1, Mns1, Mocs1,
Mppe1, Mtfr1, Mxd1, Myo18a, Naprt, Natd1, Necap2, Nfe2, Nxpe2, Nxpe4, Odc1, Osbpl8, Pclaf, Pcyt1a, Pdia2, Phlpp2, Phospho1, Picalm, Pik3r1, Pip4k2a, Pir, Plaat3, Pld3, Plekhg5, Plekho2,
Pnp, Pnpo, Ppard, Ppm1l, Ppp1r15a, Prex1, Prnp, Psd4, Rab43, Rab8b, Rad23a, Ranbp10, Rb1, Rbm38, Rbm43, Rfx2, Rgcc, Rgp1, Rnasel, Rnf11, Rnf123, Rnf19a, Rps6ka1, Rrm2, Rsrp1,
Sack1g, Samd11, Sema4b, Septin8, Sertad3, Sgms1, Sgpp1, Sh3bgrl, Sipa1, Slc14a1, Slc16a1, Slc16a10, Slc1a5, Slc22a23, Slc25a51, Slc2a1, Slc2a4, Slc48a1, Slc66a2, Slfn14, Smox, Snca, Snx22, Sowaha, Sox6,
Specc1, Sphk1, Spire1, St3gal4, St3gal5, Stom, Syt14, Taok3, Tbc1d24, Tbcel, Tcf19, Tcp11l2, Tent5c, Tfdp2, Tlcd1, Tle5, Tln1, Tmc8, Tmcc2, Tmem131l, Tnfaip2, Tnfrsf14, Tnrc18, Tpcn1, Tpm1,
Trak2, Trim10, Trp53bp1, Tspan8, Tspo2, Tuba4a, Tubb2a, Ubb, Ube2c, Ube2o, Ulk1, Usp32, Usp7, Vamp5, Vopp1, Vsir, Wipi1, Xpo7, Yod1, Ypel3, Ypel4, Ypel5, Zbtb7a, Zdhhc24, Zfp217
